# CPC013 HCC515 6H-BRD-K53592093-10.0

Organism: Homo sapiens
Source: Enrichr library LINCS L1000 Chem Pert
Set type: genes differentially expressed after treatment with a drug or compound
Resource: https://clue.io/

Up-regulated or higher (39):
ALDOB, ANGPT2, AP3S2, ARHGAP15, ARHGEF7, ATN1, AURKA, B4GALT1, BABAM2, BCAT1, BLNK, BLOC1S1, CALU, CASP10, CCNH, CIB2, CLDN7, CPS1-IT1, CREBZF, CYP1A1, CYP2A6, DHRS12, DNAAF2, EIF3G, FANCI,
FMO2, FOXG1, GAR1, GCAT, GPATCH8, GREM2, GRTP1, GYG2, HESX1, HGF, HSPH1, MELK, NXT1, TNFRSF4

Down-regulated or lower (67):
- AP1S1 (adaptor related protein complex 1 subunit sigma 1)
- APMAP (adipocyte plasma membrane associated protein)
- ATP1B1 (ATPase Na+/K+ transporting subunit beta 1)
- BAHCC1 (BAH domain and coiled-coil containing 1)
- BCKDHB (branched chain keto acid dehydrogenase E1 subunit beta)
- BNIP3 (BCL2 interacting protein 3)
- CDC14B (cell division cycle 14B)
- CDC42 (cell division cycle 42)
- CDKN1B (cyclin dependent kinase inhibitor 1B)
- CHRNG (cholinergic receptor nicotinic gamma subunit)
- CMAS (cytidine monophosphate N-acetylneuraminic acid synthetase)
- COPS7B (COP9 signalosome subunit 7B)
- CUL9 (cullin 9)
- CXCL2 (C-X-C motif chemokine ligand 2)
- CXCR5 (C-X-C motif chemokine receptor 5)
- CYSLTR2 (cysteinyl leukotriene receptor 2)
- DNMT1 (DNA methyltransferase 1)
- DTNB (dystrobrevin beta)
- EDA2R (ectodysplasin A2 receptor)
- GMFB (glia maturation factor beta)
- HMOX1 (heme oxygenase 1)
- HUNK (hormonally up-regulated Neu-associated kinase)
- HUS1 (HUS1 checkpoint clamp component)
- ID3 (inhibitor of DNA binding 3)
- ID4 (inhibitor of DNA binding 4)
- IFNAR1 (interferon alpha and beta receptor subunit 1)
- IL6ST (interleukin 6 cytokine family signal transducer)
- INPP5D (inositol polyphosphate-5-phosphatase D)
- ITIH4 (inter-alpha-trypsin inhibitor heavy chain 4)
- KLHL22 (kelch like family member 22)
- KLK13 (kallikrein related peptidase 13)
- L1CAM (L1 cell adhesion molecule)
- LPAR2 (lysophosphatidic acid receptor 2)
- LRP1B (LDL receptor related protein 1B)
- MARS1 (methionyl-tRNA synthetase 1)
- NCKAP1 (NCK associated protein 1)
- NENF (neudesin neurotrophic factor)
- NPEPL1 (aminopeptidase like 1)
- NQO2 (N-ribosyldihydronicotinamide:quinone dehydrogenase 2)
- NR3C1 (nuclear receptor subfamily 3 group C member 1)
- NRXN3 (neurexin 3)
- NTS (neurotensin)
- NUP88 (nucleoporin 88)
- NUP98 (nucleoporin 98 and 96 precursor)
- PDIA5 (protein disulfide isomerase family A member 5)
- PIGF (phosphatidylinositol glycan anchor biosynthesis class F)
- PKLR (pyruvate kinase L/R)
- PPP1R14B (protein phosphatase 1 regulatory inhibitor subunit 14B)
- REEP4 (receptor accessory protein 4)
- RELB (RELB proto-oncogene, NF-kB subunit)
- RFPL2 (ret finger protein like 2)
- RIMS2 (regulating synaptic membrane exocytosis 2)
- RPA1 (replication protein A1)
- RPL18 (ribosomal protein L18)
- RREB1 (ras responsive element binding protein 1)
- SFRP1 (secreted frizzled related protein 1)
- SHTN1 (shootin 1)
- SLC27A3 (solute carrier family 27 member 3)
- SLC29A1 (solute carrier family 29 member 1 (Augustine blood group))
- TCFL5 (transcription factor like 5)
- TES (testin LIM domain protein)
- TGM2 (transglutaminase 2)
- TMEM230 (transmembrane protein 230)
- WNT7A (Wnt family member 7A)
- WSB2 (WD repeat and SOCS box containing 2)
- ZBTB35 (zinc finger and BTB domain containing 35)
- ZKSCAN5 (zinc finger with KRAB and SCAN domains 5)
